BRD-K21565985_-666_MCF7_6.0_h_10.0_um
Homo sapiens, Harmonizome dataset LINCS L1000 CMAP Signatures of Differentially Expressed Genes for Small Molecules

Set type: small molecule perturbation
Association: gene-small molecule associations by differential expression of gene following small molecule perturbation
Measurement: gene expression by L1000 assay

Increased expression (12):
- EFHD1 (EF-hand domain family member D1)
- EMX2 (empty spiracles homeobox 2)
- ENPP2 (ectonucleotide pyrophosphatase/phosphodiesterase 2)
- ESR1 (estrogen receptor 1)
- GAS6 (growth arrest specific 6)
- IL1R1 (interleukin 1 receptor type 1)
- LOC100505650
- MAN1A1 (mannosidase alpha class 1A member 1)
- PLN (phospholamban)
- RCAN2 (regulator of calcineurin 2)
- SCGB2A1 (secretoglobin family 2A member 1)
- SERPINF1 (serpin family F member 1)

Decreased expression (1):
BAG3
